Gene list: CRCGN010_HEPG2_24H:K04
Species: Homo sapiens
Database: Harmonizome dataset Carcinogenome Chemical Perturbation Carcinogenicity Signatures
Description: 1,2-dichlorobenzene 5.05 um perturbation at 24 h in HEPG2 (Carcinogenome)
Set type: small molecule perturbation
Association: gene-small molecule perturbation associations by differential expression of gene following small molecule perturbation
Measurement: gene expression by L1000 assay

Increased expression (41):
ZNF589, NUDT9, PMM2, ABCC5, CSK, E2F2, LYN, P4HTM, PRKCD, PLCB3, GSTZ1, PPARG, MAP7, EDN1, NOL3, PRKCH, ZFP36, TREM1, SLC35A3, RRS1, DENND2D, TNIP1, SLC3A2, IKBKE, EPHA3,
LPAR2, JADE2, DCUN1D4, SLC25A32, SHC1, CHN1, PTPN7, SCN9A, SLC7A11, DDX10, RPS6KA1, PAX9, TXNL4B, SAP130, FOXE1, CD180

Decreased expression (37):
- ZDHHC6 (zDHHC palmitoyltransferase 6)
- GNAS (GNAS complex locus)
- ZMIZ1 (zinc finger MIZ-type containing 1)
- PCNA (proliferating cell nuclear antigen)
- TARBP1 (tRNA guanosine 2 -O-methyltransferase TARBP1)
- CDKN1B (cyclin dependent kinase inhibitor 1B)
- CNDP2 (carnosine dipeptidase 2)
- HSD17B11 (hydroxysteroid 17-beta dehydrogenase 11)
- HMG20B (high mobility group 20B)
- THAP11 (THAP domain containing 11)
- HERPUD1 (homocysteine inducible ER protein with ubiquitin like domain 1)
- SLC35F2 (solute carrier family 35 member F2)
- FIS1 (fission, mitochondrial 1)
- TM9SF3 (transmembrane 9 superfamily member 3)
- SCCPDH (saccharopine dehydrogenase (putative))
- MAP4K4 (mitogen-activated protein kinase kinase kinase kinase 4)
- FGFR4 (fibroblast growth factor receptor 4)
- PROS1 (protein S)
- TM9SF2 (transmembrane 9 superfamily member 2)
- TCTN1 (tectonic family member 1)
- TLE1 (TLE family member 1, transcriptional corepressor)
- NRIP1 (nuclear receptor interacting protein 1)
- RFC2 (replication factor C subunit 2)
- ATP6V1D (ATPase H+ transporting V1 subunit D)
- MPV17L-BMERB1 (MPV17L-BMERB1 readthrough)
- RPP30 (ribonuclease P/MRP subunit p30)
- SPAG4 (sperm associated antigen 4)
- IARS1 (isoleucyl-tRNA synthetase 1)
- MORF4L2 (mortality factor 4 like 2)
- SYNGR3 (synaptogyrin 3)
- ADI1 (acireductone dioxygenase 1)
- MPC1 (mitochondrial pyruvate carrier 1)
- CAB39 (calcium binding protein 39)
- TCEAL4 (transcription elongation factor A like 4)
- FBXL12 (F-box and leucine rich repeat protein 12)
- ACTR10 (actin related protein 10)
- USP2 (ubiquitin specific peptidase 2)
